Silenced gene: SRSF1
Species: Homo sapiens
Database: CM4AI KOLF21J CRISPRi Gene Perturbation Atlas, Harmonizome

Up-regulated genes (57):
ABHD4, ALG5, ASPM, ATG4C, BET1, CNOT6, COPS9, CREB3L2, DHX34, DTL, ECD, FBXL12, FRYL, GFPT2, GPALPP1, GRIN2B, HIPK3, HSF1, IFNGR2, IRF2BP2, KIAA1671, KIF20A, MED13, MRPS26, MTHFD2L,
NCBP3, NDUFS2, NETO1, PCSK5, PIGF, POLR2K, PRKCB, PRPS2, RAB18, RAB3IP, RABL6, RALY, RAP1GDS1, RBBP8, RBM14, RNF13, RNF8, RPUSD2, SHTN1, SLC35D2, STX6, TEAD4, TENT4A, TOP1MT, TPX2,
TRIM6, UBL3, UMAD1, USP5, WDR89, ZC3H12C, ZNF420
